Organism: Homo sapiens
Source: Enrichr library LINCS L1000 Chem Pert
Set type: genes differentially expressed after treatment with a drug or compound
Resource: https://clue.io/

Up-regulated or higher (22):
AHNAK2, ALDOC, CLU, CYP1B1, CYP51A1, DHCR7, ELOVL6, FADS1, FADS2, FDPS, GPNMB, HMGCR, HMGCS1, IDI1, INSIG1, LDLR, MSMO1, NSDHL, PTGES, SCD, SLC2A6, SQLE

Down-regulated or lower (6):
COL3A1, DLK1, MEIS1, SCGB1D2, SPON1, WT1

Set: LJP007 A549 24H-KIN001-266-10
